CPC008 VCAP 24H-ncgc00183235-01-10.0
Homo sapiens, Enrichr library LINCS L1000 Chem Pert

Set type: genes differentially expressed after treatment with a drug or compound
Resource: https://clue.io/

Up-regulated or higher (25):
RFX5, CRYGB, AKT1, IL1B, RXYLT1, FOLH1, ANKHD1, HNRNPL, RBM15B, CPOX, CASKIN2, ASIC2, CREBL2, SMNDC1, GART, BHMT2, THAP11, CLN3, CHMP6, CRYGC, EIF3M, CASP3, ALCAM, ATP5MJ, DDX6

Down-regulated or lower (13):
ACOX1 ADCYAP1 APOE ASMTL CDC14B CUL4B ETV2 GRM4 HIP1R ITSN2 MARCKS PTPRF RAB11B
